Organism: Homo sapiens
Source: Enrichr library Sciplex Drug Perturbation Signatures 2025
Set type: genes differentially expressed after treatment with a drug or compound
Resource: https://jaspar.elixir.no/

Up-regulated or higher (498):
UCP2, SPTBN1, RBM47, LARP1, SRSF7, ADGRV1, ABCA12, PTPN13, GSK3B, ARIH1, KDM5B, ZNF710, WBP11, BCL2, SERPINA3, RPS6KA3, PSMD7, SMG6, NAA20, BANP, S100A11, ABTB2, TDRD1, VPS45, RPL34,
SMAD3, IFI6, HS6ST3, HUWE1, PPM1G, MYOF, EGLN3, MDK, BCAS1, TRIR, GNA12, LGALS3, G3BP1, NEDD4L, SNX13, TPD52L1, WDR26, EPHA4, LMNB2, PARD6B, UBE4A, INPP4B, MED13, TXNRD2, TXNDC16,
GATA3, FAR1, FLNA, EML5, ACAP2, LOC112694756, OXA1L, ZSWIM6, ARID2, KDM5A, POLR2A, MB21D2, ANKIB1, FNDC3B, TBC1D17, ABCC5, PLXND1, SGCG, BRWD1, SLC6A14, LYPD6B, SLC24A3, TAOK1, RALGAPA2, IGSF3,
POLG2, DOCK5, SCD, TOB1, SIAH2, ZNF638, TDG, SPTLC2, SYTL2, STX8, THRB, PLPP1, WDR20, NEBL, ALPK1, KDM4B, NOS1AP, ATP11C, RERE, CALM2, KIF21A, PSD3, TMEM150C, FBXL20, RABGAP1,
GTF2I, MED13L, ATOSA, COBLL1, JAK1, NRCAM, UVRAG, CDC42, DIDO1, NAV2, GNG5, NIPBL, N4BP3, APP, SYT10, H2BC8, USP7, CALCR, IGFBP5, PDLIM5, BICD1, PCMTD2, UTRN, KYNU, EFCAB14,
PRLR, ERC1, DOCK4, PHACTR2, RARG, PATJ, STK26, PBX1, TSPAN31, TRPS1, KIAA0319L, RAD23B, OSBPL10, AEBP2, RNF13, FTH1, TTC14, TNFRSF11B, HMCN1, CADM1, FOXO3, ARFGEF2, PIGU, CISD1, NPEPPS,
GPRC5A, CCND1, UBR4, GLRA3, ANKRD50, ARHGAP12, SLC38A12, SULT2B1, ZBTB4, BASP1, KDM6B, POGZ, BST2, ALG2, SFTPA2, PEX14, FRMPD1, MACC1, SLC4A7, LMBR1, NRP1, PPT1, EIF1AX, ZBTB25, KRT19,
DECR1, TBC1D9, DSCAM, NACA, FBXW7, S100A10, GREB1, ASAP2, TEX14, UBL4A, SMIM14, RMND5B, DAAM1, ADIPOR2, LCOR, RABL6, CEP290, TRAPPC6A, GPATCH2, ATP13A3, FAF1, ITPRID2, TLE3, SERBP1, MYO1B,
ROCK1, TAF1, VEZT, PSMD12, KLF3, CREBBP, PEX7, ARL6IP5, PLEKHA6, NAALADL2, TUBGCP5, SLC30A7, BAZ2B, PRKCE, RUFY1, SPTSSB, GNGT1, CELF1, PDCD6IP, TSC22D2, GPBP1, EXOC6, SLC25A24, ST8SIA4, TRIM66,
EEF1A1, DLG1, RNASE1, POMT2, HOOK2, SMIM7, ACADVL, CCM2, MRPL20, ZNF217, NFE2L1, PPP1R7, CCDC159, CRTC1, ZFP36L2, SASH1, CCDC142, POTEF, ATP2B4, SNTB2, SET, NME6, MBTPS1, UTP14C, EHD4,
RTN4, BPTF, KRI1, POFUT4, MEIS1, ANKRD11, SACK1B, DYNC1H1, IDS, RDX, PTGES2, MAPKAP1, WAC, KRIT1, PTPRK, DHX33, CNOT10, HLA-A, SLC39A11, CDC42BPB, CA2, APBB2, TMEM18, ST6GALNAC2, OTUD7B,
COL4A6, VMP1, PARN, GLCCI1, POLR1A, ZNF91, GOLGA3, PPM1A, CHMP1A, PSMA4, ZNF785, CLDN3, PRPF38B, KIAA0825, PCSK7, PAPSS1, RBM15, NR2F2, SLC12A2, TUG1, AKAP13, PABPC1, CEMIP2, ZNF821, STK17A,
BAZ2A, DSPP, CDK5RAP2, EPB41L5, STPG2, KMT5B, TTF1, B4GALT1, COG5, EEF1A2, ESR1, ARSG, COP1, SGPP1, NIBAN2, MPZ, CD36, DEPTOR, ATXN1, TMED8, RAP1GDS1, WWOX, AGR2, SBF2, DUSP16,
CCDC47, PTBP3, SRGAP1, ULK1, ANKLE2, TET3, COL4A5, ITGA2, RNF213, PRR14L, RPS6, FUT8, PYM1, MXD1, VPS53, GNA14, PPP3CA, PCDHB16, PCNX4, MINDY3, WWC3, ABHD2, PERP, NEK7, MAGT1,
R3HCC1L, SMARCC2, SLC9A2, DHCR7, DDX39B, RAB11FIP1, RAB3GAP1, HERC3, SLC44A2, FAM241A, NACC1, CPT2, KRT8, PKN2, ADGRG6, CD55, RSPH3, TMEM164, LSM14A, CLU, TECPR2, RNASE12, DHX36, SEMA3C, NAV1,
ATRNL1, NR3C1, PTEN, CAPN7, QKI, DNMBP, PDXK, SVIL, WDR33, CGN, NUCKS1, ISG15, PRKCSH, CAND1, CTNND2, MTMR14, MAST4, SUPT6H, CSNK1A1, ICE1, CAPN8, STC1, FHIP1A, H2AC6, MTDH,
ITGB4, ARPP19, AKAP9, SCAMP2, TEAD1, KTN1, PHLPP1, METAP2, CCSER1, NMT1, NCAM2, CTR9, EIF4A2, PHLDA3, LGALS1, RPS8, HELZ, KIAA1217, RERG, ERBB4, ARFGEF1, ARL15, GAN, CCDC18, CSDE1,
MUC16, REST, TANC2, WASL, LPCAT1, FERMT2, AIMP1, BABAM2, RSBN1L, NFIB, KRT18, HDAC8, HDGFL3, FZR1, MEAK7, RMDN1, ATP6V0D1, SON, PLK2, KLHL4, PLEKHA7, WIPF1, ZC3H13, HSP90B1, ATOX1,
SERF2, TAOK3, CLCN3, HNRNPC, FYCO1, LURAP1L, SYNGAP1, OVOL2, DST, RB1CC1, ITPR2, SIDT1, SMC1A, SRSF11, FOXJ3, PCDH7, HACD2, PPP1R37, DCDC2, GOLGA2, MAPK14, TMBIM6, M6PR, STX6, SGMS1,
CD24, TMEM64, DTNA, CTSD, SIPA1L2, KLC1, ERC2, TGFB2, TXNRD1, TACC1, HID1, IRS1, KCNK15, TOM1L2, TXNDC9, GALNT10, NBEAL1, PKIA, RNF223, ANK3, SLC38A1, STAT3, CCSER2

Down-regulated or lower (499):
ABHD12, ABHD18, ABR, ACBD3, ACOX1, ACTG1, ACTN1, ACTN4, ADAMTS19, ADCY1, ADCY8, ADCY9, ADNP, AGAP1, AGO2, AGO3, AHCYL2, AIG1, ANAPC11, ANAPC5, ANKS1A, ANKS1B, ANP32A, AP2M1, APOD,
APPBP2, AREG, ARFGEF3, ARHGAP44, ARID1A, ASAP1, ASCC1, ASCC3, ASH1L, ASPM, ASTN2, ATAD2, ATP1A4, ATP2C2, ATP5MC2, ATP9A, ATXN2, ATXN7L1, AUP1, AURKA, AUTS2, BBX, BCAS3, BIRC6, BMP7,
BMPR1A, BRAF, BRCA2, BRD4, BRIP1, BRK1, BSG, BTBD9, BTRC, CA12, CALR, CALU, CAMKMT, CAPRIN1, CAPZB, CBFA2T2, CCAR1, CCDC12, CCDC170, CCNF, CCNI, CCT7, CD63, CD81, CELSR1,
CELSR2, CENPB, CENPF, CEP350, CERS2, CERT1, CHCHD2, CHD1, CHD1L, CHLSN, CHSY1, CHURC1, CIZ1, CLASP1, CLDN4, CLIC4, CLPTM1, CLTC, CNKSR3, CNOT4, COX6C, COX7C, COX8A, CST3, CTBP2,
CTCF, CYBA, DCAF5, DCPH1, DDHD1, DDX46, DDX56, DDX6, DEGS2, DENND1A, DGKH, DHCR24, DIAPH3, DIP2A, DLGAP5, DNAJB6, DNAJC1, DNM2, DNPEP, DOCK6, DSG2, DSTN, DTNBP1, EEF1B2, EEF1D,
EEF2K, EIF4G3, ELP2, EMC3, EP400, EPB41, ERGIC1, ESCO1, ESRP1, ETFA, EVL, EXOC4, EXOC6B, EXPH5, FAM168A, FAM193B, FAM222B, FANCA, FAU, FBP1, FBXO11, FGF12, FOXC1, FOXK2, FOXO1,
FOXP1, FREM2, FXYD3, GABPB1, GAPDH, GCN1, GEMIN5, GFPT1, GFRA1, GLE1, GNAQ, GNAS, GPC6, GPHN, GPS1, GPSM2, GRN, GSE1, GSTK1, GTF2IRD1, GTF3C1, GUK1, H1-10, H2AX, H2AZ1,
H2AZ2, H3-3B, HECTD1, HIP1, HIPK3, HLA-E, HM13, HNRNPF, HNRNPM, HOMER2, HP1BP3, HSP90AA1, HSPA9, HSPB1, ICMT, IMMP2L, INTS8, IP6K1, ITGAV, ITPR3, JARID2, JUP, KANSL1, KAT6B, KAZN,
KDM2A, KIAA0586, KIAA1671, KIF13A, KIF20B, KIF5B, KMT2C, KMT2E, KPNA2, KPNB1, L2HGDH, LAGE3, LAMP2, LAPTM4B, LARGE1, LDLRAD4, LGALS12, LMAN2, LMNA, LPP, LRCH1, LRIF1, LRMDA, LRRFIP1, LTAP1,
LTBP3, LY6E, MACROD2, MAGED2, MALRD1, MAP3K11, MAP3K5, MAP4, MAP4K3, MAPK6, MAST2, MAZ, MCC, MDGA2, MDM2, MED12L, MGMT, MICU1, MKI67, MLLT3, MPHOSPH9, MROH1, MRPL13, MRPL41, MSI2,
MTHFD1L, MYO10, MYO1D, MZT2B, NBEA, NCOA2, NCOA3, NCOR1, NCOR2, NDUFA1, NHP2, NHS, NHSL1, NIN, NMD3, NOA1, NPAS2, NPAS3, NPDC1, NRG3, NRIP1, NUP153, NXNL2, ORAI2, PARD3,
PBRM1, PBX3, PCLO, PDE8A, PDIA3, PDZRN3, PEAK1, PFKL, PHACTR4, PHF14, PI4KA, PIGL, PIP5K1A, PITPNA, PITPNC1, PKM, PKN1, PLCB1, PLCB4, PLOD3, POLDIP3, PPIA, PPM1D, PPM1E, PPP2R5E,
PRAG1, PREX1, PRICKLE2, PRKCH, PRKD2, PRPF40A, PRPF8, PRR11, PRRC2B, PRRC2C, PSMC5, PSPC1, PTMS, PTPRE, PUM1, PUS7, PXDN, RAB10, RAB1A, RAB22A, RAB31, RABEP1, RABGAP1L, RACK1, RAD51B,
RAD51C, RASA2, RASSF8, RBM39, RC3H2, RCOR1, RET, REV3L, RGS3, RILPL1, RMND1, RNASEK, RNF10, RNF111, RNF150, RNF168, RPL10A, RPL13A, RPL14, RPL15, RPL19, RPL29, RPL30, RPL35, RPL36,
RPL37A, RPL39, RPL5, RPL7A, RPLP1, RPLP2, RPN1, RPN2, RPS11, RPS12, RPS16, RPS19, RPS21, RPS24, RPS25, RPS27, RPS29, RPS3, RPS4X, RPS7, RPS9, RRBP1, RRP1B, RTN3, RTN4RL1,
RYBP, SAMD12, SBNO1, SCAF11, SCAF8, SEC11A, SEC63, SEPTIN9, SERINC5, SERPINA2, SETD2, SETD5, SETX, SF3B3, SH3D19, SHANK2, SIPA1L3, SKA2, SLC25A1, SLC25A2, SLC25A21, SLC39A6, SLC75A1, SLTM, SMG5,
SMIM44, SMURF1, SNX14, SPAG9, SPATS2, SPDEF, SPIDR, SPIRE1, SPRED2, SPTAN1, SSH2, SSR2, SSR4, STK24, STK38, STMN1, STOX2, STRBP, SULF2, SUMF2, SUMO2, SUPT16H, SUPT20H, SYNE2, SYNGR2,
TAC4, TAPBP, TBC1D16, TBC1D5, TBL1X, TFDP2, TFF1, TFF3, THOC7, THSD4, TIAM1, TIMP1, TLK2, TM7SF2, TMCC1, TMEM109, TMEM120B, TMEM178B, TMPO, TNPO1, TOP1, TOP2A, TPX2, TRA2B, TRAPPC10,
TRAPPC9, TRIM28, TRIM33, TRIM37, TRPM7, TSC22D1, TTC28, TUBA1B, TUBB, TUBB4B, TUBD1, TXN2, UBAP2, UBB, UBC, UBE2D2, UBE2E2, UBE2H, UBE2Z, UGDH, UQCRC1, URM1, USP32, USP8, VAPB,
VAV2, VAV3, VDAC2, VTI1A, WARS1, WASHC5, WDR62, WWC1, WWP1, XBP1, XIAP, XPO1, XYLT1, ZC3H18, ZDHHC20, ZHX3, ZMYND8, ZNF254, ZNF331, ZNRF1, ZNRF3, ZRANB3, ZSWIM5, ZZZ3

Gene set: MCF7 TRICHOSTATIN A 100NM 24H
